# Cell-essential genes in HCC1143

Organism: Homo sapiens
Source: BioGRID ORCS
Library: Human CRISPR Library v.1.1 (CRISPRn, knockout, Cas9)
Format: Pool, negative selection
Genes scored: 17995
Analysis: BAGEL
Hit criterion: Score.1 (Bayes Factor) > 0.0
Study: Behan FM (2019), PMID 30971826

Genes with a Scaled Bayesian Factor (BF) greater than 0 were identified as fitness genes (hits) for this cell line in this CRISPR screen. The modified BAGEL analysis computed gene-level BFs by the sgRNAs by averaging them instead of summing them. A 5% FDR threshold was used.

Hits (1313):
UBL5, TYMS, TUBB, TUBA1B, THOC2, SSU72, SRSF3, SRP54, SPC25, SPC24, SNRPG, SNRPF, SNRPE, SNRPD3, SNRPD1, SNRPA1, SMU1, SLU7, SEM1, SF3B5, SF3B3, SF3B6, SF1, SARS1, RRM1,
RPS3, RPS29, RPS28, RPS20, RPS18, RPS15A, RPS15, RPS12, RPL5, RPL37A, RPL34, RPL32, RPL30, RPL17, RPL15, RPAP1, RPA3, RPA1, RBM14, RAN, PUF60, PSMD6, PSMD3, PSMD11, PSMB4,
PSMB3, PSMA6, PSMA5, PSMA3, PSMA2, PRPF38A, PRPF31, PRPF19, PPWD1, PPIAL4G, POLR2B, POLR2A, POLD1, POLA2, ORC6, NUTF2, NPIPA5, SNU13, NEDD1, NCBP2, NCBP1, NAPA, NAA50, NAA38, MZT1,
MAT2A, LSM5, LSM3, LSM2, LRRC37A3, LCE1E, KIF23, KIF11, HMGCS1, H2BC9, H2BC3, GPN2, FAM86B1, ERH, EIF4A3, EIF1AX, DTL, CSE1L, CPSF3, COPB2, COPB1, CKAP5, CDK1, CDC7, CDC27,
BRF2, BCL2L2-PABPN1, BCL2L1, BANF1, AURKB, ATP6V0C, ANAPC10, ANAPC1, XAB2, VPS25, VCP, UXT, USP17L5, RPL8, HINFP, HNRNPK, ARCN1, TBC1D3F, LSM7, ERCC3, BUD31, SF3B4, SS18L2, CIAO3, SNW1,
RGPD6, USP39, ABCE1, RPS23, TRAPPC3, MED20, SRSF1, ATP6V1A, WDR33, TUBG1, LRR1, TUBGCP4, RCC1, H3C13, DDX56, INTS11, RUVBL2, PRPF8, PSMD12, POLR3A, EIF3D, YRDC, DHDDS, MFAP1, BUB3,
ATP6V1B2, CLP1, RPL13, RPS19, CNOT3, SART3, RPS8, POLR2C, RPL11, MAD2L1, RPS21, U2AF1, RPL3, RPS11, SBDS, BIRC5, DHFR, NUBP1, INTS9, CCT8, WEE1, YKT6, RPS27A, POLR3B, TUBGCP2,
PLK1, GTF2E2, PKMYT1, SEC61A1, ECD, CHMP2A, SNRNP25, CDC5L, POLR2G, TONSL, VPS28, SRP19, GPN1, POLR2E, RFC2, PSMA7, EFTUD2, LSM4, RBMX, SNRNP35, PSMB2, CDC23, PRPF4, ATP6V0D1, RAD51,
MED11, SF3A3, CRNKL1, TCP1, KRTAP5-10, POLR2F, TXNL4B, CDC16, PSMC2, TSG101, ALG11, DDX39B, RPL36, H2BC7, KAT8, KCMF1, XRCC6, NARS1, ISCU, RPL7A, RPL31, ENY2, CCT3, DARS1, RPL7,
YJU2, TOP2A, RBX1, CHEK1, MAK16, CDT1, RTF2, RPS4X, POLD2, PSMB6, ACTR10, RFC5, HAUS3, DAD1, UBE2I, SUPT6H, PCNA, SGO1, KPNB1, RPS7, HNRNPL, TOPBP1, RPL18A, PSMB7, HAUS6,
CENPK, NEDD8, TUT1, RPL27A, MED6, RPS2, SUPT16H, GSPT1, PSMB5, SRSF2, PFDN6, EIF4A1, CDK9, H2BC4, TUBGCP6, UBR4, TIMM13, HAUS1, SNRNP200, HSPA9, NSF, SRSF7, PSMB1, KIN, CTCF,
UBA52, CCNA2, GMPPB, BCAS2, GTF2B, RPL22, TPX2, SNRPB2, NCAPD2, ATR, GTF2E1, PLK4, RRN3, PSMC4, PHB1, MCM7, TANGO6, CTDP1, EIF3F, ALG1L1P, CENPM, POLR2K, PTPN23, SPDL1, TINF2,
RPS14, ALYREF, NIFK, CCNB1, ACTR1A, IARS1, MED22, MCM3AP, H2AC14, DYNLRB1, PRPF38B, COPZ1, RPLP1, ATP6V1F, SMG6, PLRG1, MPHOSPH10, PSMD4, QARS1, RPL23, UFD1, GTPBP4, RPL6, POLR2L, EIF3B,
RPSA, PRAMEF6, DEFB114, INTS3, URI1, RPL18, ESPL1, EXOSC6, RPL19, CDC25B, DHX16, UBE2N, MED4, POLR1F, DHX9, SNRPD2, CDC123, SEC13, TNPO3, ISY1, WDR77, SMC1A, SDE2, U2SURP, SNRNP27,
HSPE1, POLR2D, ZBTB35, PFDN2, TUBGCP3, MED31, SPAG5, DYNC1I2, TSR2, CCNC, MED28, POLR3F, KIF18A, EXOSC2, FBXO5, SNAPC3, NUF2, PSMA1, THOC3, SRSF10, PPIL4, ANAPC5, RPL13A, DDX54, SNAPC4,
ARMC7, PRELID3B, PPP1R7, USP5, TICRR, ATP6V1E1, ATP2A2, PRIM1, COPA, PSMD1, TXNL4A, TXN, RPL14, PSMD14, PSMD13, PPP2R1A, NUDT21, CCT7, GARS1, TOP1, NUP88, PCBP2, ALG2, RPS16, U2AF2,
MIS12, CDC20, MCM2, GMNN, SF3A2, BUD23, GINS1, EXOSC9, CEP55, LLPH, CPSF2, RPL7L1, SYMPK, TARS1, RPS13, PRELID1, INTS2, POLR2H, RPL26, SRCAP, SNAPC1, DENR, ANKLE2, RPL38, TAFAZZIN,
LARS1, DHX15, PPIL2, RPL21, UBE2M, SMARCA5, KANSL3, KANSL2, YBX1, PHB2, COX7B, PPP2R2A, EIF4E, NIP7, AQR, CENPN, HNRNPH1, TIMM17A, RFC3, CENPW, UPF1, TCEAL7, CWC22, EIF2B4, ATP6V1H,
CCNK, SIN3A, PSMD7, RBBP6, NCAPH2, PCBP1, MEPCE, PREB, IFITM3, EIF2S2, RAD1, PHF5A, SKA1, INTS7, CRCP, RRM2, FARSB, GTF2F2, CAB39, DTYMK, RPL27, HAUS7, XRN2, RNPS1, CSTF3,
RPS24, XRCC5, ATP6V1G1, DHX37, TERF1, DYNC1H1, EIF3A, RPS9, PSMA4, CCT2, SMC4, TRMT112, TAF1B, RFC4, RPL23A, PTPN11, RBM17, NDC80, GNL3, SOD1, RAMAC, SFPQ, KNL1, WDR70, SMC3,
MCM6, NPLOC4, CDC26, PGAM4, SDHC, YARS1, TMEM258, EIF3I, UBE2D3, NCAPG2, TOMM7, NRDE2, SUDS3, ARIH1, UBE2Q2, SF3B2, RACGAP1, SUPT5H, CLTC, PRC1, POLE, USPL1, TTC27, RSL24D1, TRAPPC8,
TAF1C, RPL35, IGBP1, GUK1, POLR3K, CHERP, DCTN2, CFAP298, CHMP6, SSX1, TRAPPC1, SKIC8, WDR43, KIF18B, SRRT, LYRM4, RPS5, PCID2, H2BC15, H2BC11, MAGOH, RAD21, HAUS4, SMNDC1, RPL36A,
RANGAP1, RUVBL1, SKAP2, NUP205, AARS1, SRRM1, CDK11A, SPOUT1, CHMP7, EIF2S3, WDR12, PSMC6, CIAO2B, ATP6V1C1, UBE2L3, CDCA5, RPL10A, CIAPIN1, H3-4, NUP155, DUT, ELOC, H2BC13, TFIP11, DHFR2,
AK4, WDHD1, STX18, UBB, NUP98, ETF1, DDX23, PSMG3, RACK1, NOP58, PPA1, ADAR, DDX59, NSL1, SENP6, VPS37A, RPS6, COPS8, CAPZB, TARDBP, LGALS9, RNGTT, NFYC, EXOSC8, TPT1,
NOP16, RHOQ, FOXM1, ZBTB17, NUS1, PPP1R12A, GAPDH, PPP1CB, CENATAC, NUP85, CD86, NMD3, PAM16, WBP1, SNUPN, MAD2L2, EEF2, DNM2, DNAJC11, PFDN1, CENPI, TUBA1C, NCAPG, TRNAU1AP, BUB1B,
DCTN6, GINS2, POLD3, TUBGCP5, H2AC17, KRABD4, LCE1F, CCT6A, H2BC6, SF3A1, EIF2S1, PMPCA, NSA2, TOMM20, MMS22L, SETD1A, PMF1, EIF2B3, MED27, SSX4, RAD17, SMG5, LONP1, PHAX, SLC9B1,
DEXI, DDX47, SDAD1, DCTN5, EIF2B2, PPIA, LSM6, NUP214, PNN, FAM25A, DHX8, RPLP0, POLR1B, ZNF98, DDX18, CHCHD4, FBLIM1, VARS1, ORC1, INTS4, RRP1, NUDT4, POMP, SAP30BP, CDC45,
RBM39, KRTAP9-4, AURKA, 729574, RBM10, RSL1D1, RPA2, ANAPC11, ERVW-1, SEC61G, FDX2, CFAP20, RINT1, IFNA21, CARS1, MCM5, DEFB129, CHAF1B, BORA, SKA3, RBM8A, NUP160, VCY, PRAMEF5, RAE1,
OCIAD1, SACM1L, PSMC5, UBTF, GOSR2, BANP, ANAPC2, UPF2, DBR1, GEMIN5, RABL2A, AHCTF1, CRCT1, NKAP, SNAPC2, COX7C, CHMP3, RBBP4, ARL2, HUS1, CUL3, PRMT1, CDC6, BUD13, LAS1L,
GGTLC2, AKIRIN2, UBA1, TSLIG1, THOC5, HCFC1, SMS, TBCB, ZNF335, WDR75, NHLRC2, DHX38, EXOSC7, ATP5F1A, NPAT, NAA15, SEH1L, PMPCB, SPCS3, ATRIP, POLA1, MED21, ATP5MG, YJU2B, STN1,
PRPF3, ALG10, PDCD7, CTAGE9, SMC2, COX17, PES1, RRP9, KRTAP5-6, MARS1, DNAJC8, KRTAP19-6, RIOK1, TRAPPC2, NRF1, SRBD1, GRPEL1, MTREX, TRIM49D1, HMGA1, MDN1, AKR1B15, CDC73, CENPE, ARPP19,
RPL4, NOP14, MFN2, ATP5F1B, UFC1, SNRNP40, INTS1, RASA4, PDRG1, SUGP1, EFL1, HAUS5, ANAPC4, GPKOW, ACTR6, PABPN1, GEMIN7, CLSPN, ZCRB1, H2BC5, GTF2F1, GPN3, H2BC8, ARF4, METTL15,
HAUS2, POLR3E, IMP3, RNPC3, CDCA8, COA5, RPF2, SYF2, TCOF1, PIGC, SAP18, IK, CTPS1, PSMD8, BTG1, FARSA, CHAF1A, AFG3L2, HNRNPM, RIOK2, HGF, GNL3L, H2BC12, KPNA2, DDX11,
HNRNPA1, CNOT1, TTK, PLGLB2, MRPL34, C19orf53, MASTL, CXXC1, ZNF91, KRTAP4-11, LYRM2, TOR1AIP2, DCTN3, HUWE1, INCENP, DNAJC19, MCRS1, CLNS1A, CEBPZ, C12orf75, DDB1, TAF1D, MED29, XAGE3, UBE2C,
CDC37, CWC25, RPLP2, USP37, LIN54, AP2S1, POLR2I, PSMD10, DDX42, IPPK, KRTAP5-1, RPAIN, RAD9A, BCLAF1, HMGCR, MRPS33, SLC30A9, ZNF593, TOMM40, CTC1, ATP6V1D, DDX10, SNRPB, LCE5A, XPO1,
HARS1, MCPH1, FCF1, TBCA, RUMY4, NOL10, PCF11, PPHLN1, HYPK, NUP133, PSMG4, PDCD11, EPRS1, KARS1, PPAN, KANSL1, THAP11, CLASRP, RPAP2, THAP1, HDAC3, ZNF705D, PMF1-BGLAP, NAT10, NT5DC1,
METTL14, RPL28, ZNF69, NUCLEOLIN, DDOST, CACTIN, NOP56, AP1S2, RAD9B, H2AC16, CNOT7, PGD, MDH1, LIN37, TTC1, DDX20, PRP4K, ATP5PB, UTP15, LIN52, EIF2B5, NAA10, RPL35A, NFYB, ATP6V0B,
DNAI4, ZNF148, PAF1, NGDN, RPL29, DNAJC17, ZPR1, SCFD1, STK3, CMPK1, PGGT1B, KRTAP5-11, ACTR2, CENPC, UTP6, HNRNPC, WARS1, CCDC82, DDX41, RHEB, GTF2A2, CCNH, ACTG1, RBMXL1, NAA35,
MCL1, NDUFB9, PFDN5, NOC2L, NCAPD3, NAA20, RCN1, THOC1, CPSF6, INTS10, RBM22, NUBP2, COX8A, SNRNP48, EIF3G, MRPL41, GINS4, USP8, RAB6A, HAUS8, RAD51C, ODF1, CCT5, MRPL45, SRPRA,
NSMCE4A, PPP1R2, CCAR1, SOD2, PSMD5, WDR82, DSTN, JMJD6, SLC25A33, PRPF6, RARS1, ATP6AP1, TAF6, PWP2, UBE2T, LY75-CD302, ZNG1A, RNF113A, PPP1R11, IL7, PSMC1, ZFX, FSAF1, MED18, TAF1A,
PRRC2A, EIF5, RPP14, WDR7, SLTM, TLK2, RBM28, TBL3, POLR1H, EXOSC4, EIF3E, BCCIP, SPRYD4, NVL, UBE2V1, FBL, UBE2NL, RBM27, NDUFS2, UQCRFS1, NDUFB3, PSG6, GTF3C2, NAMPT, DNAJA1,
SLC7A6OS, CSNK2A1, VEZT, MMS19, FBXO42, EXOSC3, IPO11, GOLGA6A, H3C15, WFDC9, IL18, TIMM44, RNMT, PTBP1, BRD4, POM121C, POLR1A, HIGD1A, KIF4A, ALG1, NOTCH2NLA, ARPC3, DBF4, TTC19, PPP2CA,
DYNC1LI2, INTS12, AP3S1, STRAP, MCMDC2, H3C14, CENPT, TIMELESS, MED17, BET1, DDX52, PRPF39, SSX2, RBBP5, MED14, SP110, DNAJB6, ZRSR2, GNL2, GGNBP2, GEMIN6, UTP20, P4HA1, GTF2H2C, RNF168,
CCDC12, ZNF669, ECT2, FCGR1BP, FCER1A, XRN1, SH3BGRL, COPG1, WBP11, ILRUN, HNRNPA2B1, ZNF559, COPS5, TRAPPC5, POLR1C, CD2AP, BAK1, ADAM21, HCCS, PWP1, BYSL, SSBP1, NUP43, POTEF, CEND1,
ATP5PD, OGT, RGS13, PPP1R1A, DUXA, ABCB7, UGT1A6, PTMS, POLR3C, TAF12, RMP64, ATP5F1D, SRSF6, SPDYE1, H4C11, HAX1, PFN1, DNAAF10, LCE1A, THAP12, DDX3X, RPAP3, HMGB3, ZC3H13, DDX6,
TFDP1, ORC4, MRPL35, SAMM50, PA2G4, DIDO1, KRT8, CS, RAP1A, SNF8, TMEM242, CHD4, HEPN1, RTF1, UTP25, HMGN5, PAXBP1, SLF1, DENND10, TRIAP1, MRPL10, INTS8, TMEM183A, PRCC, SMC5,
TP53RK, BPTF, NUP50, UQCRH, POLR3G, RRS1, NXF1, MTCH2, DDX27, TRAT1, BRF1, ATP5PO, HSP90B1, CBX3, CIRSR, ANLN, TRAPPC11, ZNF273, ALG14, BOLA3, PPP1CA, CCDC59, TEN1, TIMM9, FCGR1A,
H2AJ, TRRAP, ACTB, RIC1, RBM25, INO80, THOC7, SPRR2G, MRPS18C, DEFB103B, ZNF730, VTI1B, DIPK1A, TXNDC9, TAGLN2, TFAP4, ZNF812P, COPS6, RABGGTB, BTF3L4, TRIM77, PNISR, GTF2H4, NOL7, MYC,
PRAMEF11, DCP2, RRP12, ABCF1, STAM, ALDOA, CTNNBL1, POP5, WNK1, CPNE5, FANCI, TRAF2, SMARCA4, RBMX2, MED30, RPL26L1, NDUFB1, DSN1, PRDX3, AAMP, WDR3, WDR25, ZNF285, PSMC3, ZCCHC9,
TNPO1, KLF5, DSCR4, MED7, CDC42, LUC7L3, TSPAN31, DPPA3, RNF8, ASAH1, RPL12, ACTL6A, SOCS5, ZNF519, NAA30, ARF1, BACC1, DEFB118, DDX46, POTEJ, AMD1, PNO1, TFRC, ZBTB2, RNF145,
EIF3C, PDS5A, SMARCE1, DYNLT2B, FANCD2, HEATR1, UQCRC1, ACOXL, SSB, RBM18, CYCS, WAC, GAK, PIGH, NAE1, SRSF11, CDK4, ATP5MGL, CABCOCO1, BNIP3, INTS15, RFC1, BRIX1, SFSWAP, NDUFV1,
MCM3, RBM48, CST4, SDHB, CCNT2, HSPA5, COIL, USP18, MRPL51, SNAPC5, NUDCD3, NDUFA11, MAD2L1BP, FKBP1A, MRPS5, PDCD6IP, GTF3A, PISD, TPRKB, ERCC2, LDHA, PNPT1, C4orf51, UBA6, TXNRD1,
DNMT1, GBF1, DIS3, SAE1, EIF3H, HMGB2, DIMT1, PRAC1, MED26, CNTNAP3B, OTOP1, WDR18, POLR1E

Cells: HCC1143 (Breast Cancer Cell Line)
Setup: Timecourse, 14 Days
Phenotype: cell proliferation
